Gene list: GSE129241 4 V 0 VALPROIC ACID HUMAN
Species: Homo sapiens
Database: Enrichr library RummaGEO DrugPerturbations 2025
Study: GSE129241
Set type: genes differentially expressed after treatment with a drug or compound
Resource: https://rummageo.com/

Up-regulated or higher (1257):
A4GALT, AAMP, ABCB1, ABCC3, ABHD15, ABLIM2, ABR, ABTB2, ACAA1, ACAN, ACCS, ACSF2, ACSL6, ACSM4, ACSS1, ADAM12, ADAMTS14, ADAMTS17, ADAMTS5, ADARB2, ADCYAP1R1, ADGRD1, ADGRE2, ADO, AFAP1,
AFAP1L1, AFAP1L2, AGPAT2, AGPAT3, AGXT, AHNAK2, AIPL1, AK4, AKAIN1, AKR1B1, ALDH1A3, ALDH4A1, ALG5, ALKBH2, ALPK3, AMIGO2, AMOT, ANGPTL2, ANKK1, ANKRD18A, ANKRD53, ANKRD63, ANKRD9, ANO3, ANTXR2,
ANXA11, ANXA2, ANXA5, ANXA6, APELA, APLNR, APMAP, APOBEC2, AQP3, AQP5, AQP6, ARAP1, ARFGEF2, ARHGAP26, ARHGAP27, ARHGAP9, ARHGEF28, ARID5A, ARID5B, ARRDC4, ARSF, ASCL2, ASGR2, ASMTL, ASS1,
ASTN2, ATF7IP2, ATG3, ATP1B3, ATP2A3, ATP2B4, ATP5MC3, ATP5PD, ATP5PF, ATP6AP2, ATP6V0B, ATP6V0D1, ATP6V0E1, ATP6V1E1, ATP6V1H, ATP8B3, ATP8B4, ATRN, AVPI1, BAG3, BAIAP2, BARHL2, BASP1, BATF3, BCAN,
BCAS1, BCHE, BCKDHB, BCL11A, BCL6B, BCR, BEX5, BHMT, BLVRA, BMAL1, BMF, BMP8B, BMPER, BNC1, BOK, BRD3OS, BRINP1, BTBD9, BTN2A2, C11orf24, C14orf119, C14orf132, C1orf115, C1QL3, C1QTNF2,
C4orf50, C6orf89, C8orf34, CA4, CA7, CABLES2, CADM1, CALB1, CALB2, CALCB, CALM1, CAPN5, CARD10, CARD19, CASTOR1, CAV1, CAV2, CAVIN1, CBFA2T2, CBLN1, CCDC124, CCDC167, CCDC60, CCDC69, CCER2,
CCM2L, CCNB3, CCNY, CD163L1, CD1D, CD200R1, CD302, CD40, CD59, CD63, CD74, CD79B, CD81, CD82, CD9, CDC42BPG, CDC42EP2, CDH13, CDH15, CDH18, CDH19, CDH9, CDK18, CDK5, CDKN2B,
CDKN2C, CDX4, CEBPB, CEND1, CENPVL3, CERKL, CES5A, CFAP298, CFAP298-TCP10L, CFAP46, CFAP57, CFAP70, CFAP74, CGNL1, CGREF1, CHCHD10, CHCHD2, CHCHD6, CHCHD7, CHGA, CHGB, CHMP7, CHPF, CHPF2, CHRDL1,
CHRM3, CHRM4, CHRNA1, CHRNA3, CHRNA5, CHRNB4, CHST11, CHST12, CHST15, CHST9, CHSY1, CIAO2B, CIB1, CIB2, CILP2, CKM, CLCN4, CLDN10, CLDN19, CLDN23, CLDN4, CLDN5, CLDN6, CLEC16A, CLIC6,
CLN8, CLPB, CLSTN2, CLU, CLYBL, CMKLR1, CMTM7, CNFN, CNMD, CNRIP1, CNTN1, COBL, COL12A1, COL1A1, COL1A2, COL21A1, COL22A1, COL23A1, COL5A1, COL5A3, COL6A2, COL9A2, COLEC12, COMMD3, COMP,
COPS7A, COQ8A, CORO2A, COTL1, COX6A1, COX6C, COX7A2, COX7B, CPA1, CPE, CPLX3, CPNE4, CPT1A, CPVL, CRACDL, CRACR2A, CRADD, CRB1, CREG1, CRHR2, CRIP2, CRISPLD2, CRLF1, CRTAC1, CRYBG2,
CRYM, CSPG4, CSRP1, CST3, CTCFL, CTHRC1, CTSB, CTSD, CTSH, CTSL, CXCL12, CXXC1, CYB561D1, CYB5A, CYB5R1, CYGB, CYP1B1, CYP26B1, CYP46A1, DAPL1, DCAF4, DCAF6, DCC, DCHS2, DECR1,
DENND2C, DEPDC7, DERL1, DES, DGAT2, DGKG, DGKK, DHRS2, DHX40, DHX58, DISC1, DISP1, DISP3, DLEU7, DLL3, DLX2, DLX4, DNAAF3, DNAH17, DNAH7, DNAH9, DNAJB6, DNAJC12, DNER, DOCK9,
DOK3, DPP10, DPYD, DQX1, DRD2, DSEL, DTNBP1, DUSP5, DUXA, DYNLT1, EBAG9, ECE1, ECT2L, EDEM2, EDN3, EEF1AKMT4, EEFSEC, EEPD1, EFEMP1, EFNA3, EFNA5, EGFL7, EHD3, EHD4, EIF2AK3,
EMC10, EMC3, EMC7, EMILIN2, EML6, EMP2, EN2, ENDOD1, ENPP2, ENTPD2, ENTPD8, EPHA3, EPHB2, EPHX1, EPN2, ERBB4, ERCC5, ERN1, ERP44, ERV3-1, ESAM, ESPN, ESYT3, ETNK2, ETS1,
EXOC3L1, EXT2, EXTL1, EYA1, EYA2, EZR, F2RL1, FAH, FAM110A, FAM120B, FAM162B, FAM221A, FAM241A, FAM50B, FAM78B, FAM89A, FAT2, FBLN2, FBLN5, FBXL7, FBXO2, FCN2, FGD3, FGD5, FGF19,
FHDC1, FHL5, FITM2, FKBP1A, FLG, FLNB, FMN1, FNDC1, FOXA1, FOXI3, FOXL2, FOXO6, FRMPD4, FRRS1L, FSCN1, FSTL4, FSTL5, FYCO1, FZD10, FZD4, GAB3, GABRA2, GABRB2, GABRD, GABRG3,
GABRQ, GAD1, GALNT10, GALNT17, GALNT18, GALNT5, GALP, GAS2L1, GATA4, GATA5, GATM, GCA, GCHFR, GDAP1, GFM1, GFPT2, GGACT, GGT5, GHITM, GJA3, GJD3, GLB1L2, GLDN, GLI1, GLIPR2,
GLRX, GLRX5, GLS2, GMPR, GNAL, GNG8, GNS, GOLGA8K, GPC5, GPD1L, GPR142, GPR155, GPR157, GPR160, GPR176, GPR37, GPR4, GPR83, GPSM3, GPX3, GRB14, GRIK5, GRIN2A, GRIN2B, GRK3,
GRM4, GRN, GSN, GSPT1, GSTM4, GUCA1ANB-GUCA1A, H1-0, H2AJ, HDAC1, HECTD3, HEG1, HES2, HES6, HEYL, HIVEP3, HLA-A, HLA-B, HLA-C, HLA-DMB, HLA-DQB2, HLA-DRB3, HLA-F, HMCN2, HMOX2, HMX1,
HOOK2, HOXA5, HOXA7, HOXA9, HOXB1, HOXB13, HOXB7, HOXB8, HOXC4, HOXD8, HPCA, HPCAL4, HPS1, HPSE, HRC, HS6ST1, HSD11B2, HSPA12A, HSPA2, HSPA4L, HSPB8, HTR3A, HYKK, IDH3A, IFI30,
IFI6, IGF2, IGF2R, IGFBP4, IGFBPL1, IGSF1, IGSF10, IGSF11, IGSF3, IL10RA, IL17RA, IL1RAP, INAFM2, INPP1, INPP5K, IQSEC1, IRF6, IRF8, ISCA1, ISOC2, ITGA10, ITGA11, ITGA3, ITGA4, ITGA8,
ITGA9, ITGAX, ITGB2, ITIH5, ITM2A, ITM2C, ITPKA, ITPR1, ITPR2, ITPR3, JAK1, JAML, JMJD6, KALRN, KANK3, KATNB1, KCNC2, KCNG1, KCNH6, KCNH8, KCNIP2, KCNJ10, KCNK17, KCNK6, KCNS3,
KCP, KCTD12, KCTD17, KCTD21, KDM4C, KDR, KEL, KHK, KIAA1755, KIF12, KIF16B, KIF19, KIT, KLF9, KLHL25, KLHL29, KLHL4, KLK10, KPTN, KREMEN1, LACTB, LAMA2, LAMC1, LAMC2, LAMC3,
LAMP5, LAPTM5, LAYN, LDB3, LDLR, LDLRAP1, LGALS1, LGALS3BP, LGALS8, LGI2, LINGO2, LIPG, LMX1B, LOC102724428, LOXL1, LOXL2, LPCAT2, LRFN2, LRP10, LRRC32, LRRN1, LTK, LUZP1, LY6E, LYL1,
LYN, MAB21L1, MACO1, MACROD1, MAG, MAMLD1, MAOA, MAP2K3, MAPK8IP1, MAPKAPK2, MAPRE3, MAST4, MCC, MDK, MEDAG, MELTF, MFNG, MFSD12, MFSD2A, MGAT5, MICAL2, MICB, MIMS2, MLLT3, MLXIPL,
MMP17, MMP2, MOB3C, MOCS1, MPC1, MPP7, MPRIP, MPV17L2, MPZL1, MRGPRF, MROH2A, MRPL40, MRPS11, MRPS23, MRPS25, MSANTD4, MSRB1, MT1F, MT1X, MT2A, MTARC2, MTFR1L, MTX2, MUL1, MXRA8,
MYCL, MYH15, MYLIP, MYO18B, MYO5B, MYO7A, MYORG, NANOS1, NANOS2, NANS, NAPSA, NATD1, NCALD, NCAM1, NCAN, NCBP2AS2, NCEH1, NCLN, NDUFAF4, NDUFV1, NECAP1, NEFH, NELL1, NELL2, NES,
NEUROD4, NEUROG3, NFATC1, NFE2L3, NFIA, NFKB2, NFS1, NGEF, NHERF1, NHERF2, NHLH1, NHS, NINJ1, NKD1, NKX2-4, NKX2-6, NLRP1, NME8, NMRK1, NMU, NOMO1, NPAS1, NPBWR1, NPL, NPNT,
NPPC, NPTN, NPTX1, NPTX2, NR3C1, NRBF2, NRGN, NRXN3, NTNG2, NTPCR, NTRK1, NTRK3, NTS, NUAK1, NUDT16, OAT, OCA2, OLFM1, OLFML3, OLIG3, OMA1, OPN4, OS9, OSBPL10, OSBPL3,
OSTF1, OTUD7A, OTULINL, P2RX1, P2RY6, PACC1, PADI2, PALM2AKAP2, PARM1, PAX3, PAX5, PBXIP1, PCARE, PCBP3, PCDH10, PCDH8, PCDHB10, PCDHB14, PCDHB9, PCDHGA10, PCDHGB6, PCNX2, PCSK5, PCTP, PDE1C,
PDE3A, PDE4A, PDE4C, PDGFRA, PDHA1, PDIA5, PDLIM1, PDLIM3, PDPN, PDZD2, PDZRN4, PEAR1, PEPD, PFDN2, PFKP, PGF, PGPEP1, PHKB, PHOSPHO1, PHOX2B, PIGH, PIKFYVE, PIP5K1C, PITRM1, PKDCC,
PLA2G2A, PLAAT3, PLBD2, PLCG2, PLCXD2, PLD3, PLEKHB1, PLEKHG4, PLEKHG6, PLEKHH2, PLEKHM1, PLEKHO2, PLIN5, PLOD1, PLPP2, PLPP7, PLXNA1, PMEL, PMVK, PNMA2, PNPLA4, POGLUT2, POLR2L, POMGNT2, POU3F2,
POU3F4, POU6F2, PPARA, PPARD, PPARGC1B, PPFIBP2, PPIB, PPL, PPM1J, PPP1R13L, PPP1R14A, PPP1R14C, PPP1R16B, PPP1R21, PPP1R3C, PRADC1, PRCP, PRDM13, PRDM8, PRDX1, PREX1, PRKCB, PRKCH, PRKCSH, PRMT2IP,
PROC, PROKR1, PROM1, PRR29, PRR5, PRSS12, PRSS35, PRUNE2, PSMF1, PSTPIP1, PTGR1, PTGS1, PTPN3, PTPN6, PTPRE, PXDC1, PXMP2, PXYLP1, QDPR, QPCT, R3HCC1, RAB11FIP1, RAB11FIP4, RAB11FIP5, RAB20,
RAB26, RAB29, RAB37, RAB3A, RABEPK, RAC2, RALYL, RAP1GAP, RARB, RASD2, RASGEF1B, RASGRF1, RASL11B, RASL12, RASSF2, RASSF3, RASSF4, RBBP8NL, RBP1, RBP7, RCAN1, RCN3, RDH10, REEP6, REM1,
RETSAT, RFLNB, RFX2, RGL3, RGS16, RGS3, RGS8, RGS9BP, RHBG, RHOC, RHOF, RIMS4, RNASEL, RNF128, RNF187, RNF212, ROBO2, RORA, RPH3AL, RPRM, RPS6KA2, RRBP1, RREB1, RTBDN, RUBCNL,
RUNX3, S100A1, S100A10, S100A11, S100A4, SACK1F, SAMD3, SAMHD1, SAP30L, SAPCD2, SARAF, SATB2, SBSPON, SCARA5, SCARB1, SCFD2, SCG2, SCG3, SCGB1D1, SCGN, SCML1, SCN1A, SCN4A, SDK1, SEC11C,
SEC14L5, SEC22A, SEC24D, SEC61B, SEC61G, SELENOK, SELENOM, SEMA3G, SEPHS2, SEPTIN11, SERPINA5, SERPINE2, SERPINI1, SETD3, SF3B5, SFRP4, SFTPA2, SH3BGRL3, SH3GL2, SH3GLB2, SH3RF3, SHB, SHF, SHFL, SHISA9,
SHQ1, SLAIN1, SLC13A3, SLC13A5, SLC16A10, SLC16A11, SLC16A3, SLC17A5, SLC17A9, SLC18A2, SLC18B1, SLC19A3, SLC1A1, SLC1A7, SLC22A23, SLC22A31, SLC22A4, SLC25A25, SLC25A39, SLC25A4, SLC25A44, SLC2A3, SLC30A3, SLC35D4, SLC35F2,
SLC35F6, SLC36A1, SLC38A10, SLC38A4, SLC39A11, SLC39A14, SLC39A4, SLC39A9, SLC41A1, SLC44A3, SLC4A11, SLC4A2, SLC5A12, SLC6A1, SLC6A12, SLC6A17, SLC6A3, SLC7A10, SLC7A4, SLC8B1, SLC9A1, SLC9A9, SLCO4A1, SLCO4C1, SLFN13,
SLTM, SMAP2, SMARCA2, SMIM10L2B, SMIM43, SMKR1, SMYD3, SNCB, SNX22, SNX29, SORCS3, SPAG6, SPATA31A1, SPATA31E1, SPRYD7, SPSB1, SPSB4, SPTB, SPTBN5, SPTSSA, SRGAP2, SRPRB, SRRM5, SRSF8, SRXN1,
SSTR2, ST3GAL5, ST6GALNAC3, ST6GALNAC4, ST8SIA5, STAB1, STAC2, STARD10, STARD8, STBD1, STC1, STS, STUM, STX1A, STX3, STXBP2, STYK1, SUCLG1, SUDS3, SUMF1, SURF4, SUSD2, SUSD6, SV2B, SYBU,
SYNDIG1, SYNGR2, SYNM, SYNPO, SYNPO2, SYPL2, SYT2, SYT9, SYTL4, TAC3, TAC4, TACR1, TAF13, TAFA3, TAGLN2, TAMALIN, TANC1, TAS1R3, TBC1D10A, TBC1D16, TBC1D2, TBC1D30, TBC1D8, TC2N, TCAF2,
TCEAL7, TCERG1L, TCF12, TCF7, TCIRG1, TEC, TENM1, TENM4, TENT5B, TES, TESC, TEX2, TFAP2C, TFCP2L1, TFEB, TGFB1, TGM2, THBS2, THEM6, THEMIS2, THPO, THRB, THSD7B, TIAM2, TIE1,
TIFA, TIMM22, TIMM50, TIMP2, TIMP3, TIPE1, TIRAP, TLE1, TLX2, TMC6, TMCC2, TMCC3, TMCO1, TMED9, TMEM102, TMEM119, TMEM120B, TMEM127, TMEM132B, TMEM132C, TMEM176A, TMEM176B, TMEM205, TMEM38A, TMEM50A,
TMEM51, TMEM54, TMEM59, TMEM92, TMEM9B, TMIE, TMSB4X, TMTC2, TMX2, TNFAIP2, TNFRSF11A, TNFRSF1B, TNNI1, TOX2, TP53I11, TPD52L1, TPPP, TPSG1, TRADD, TRAK2, TRAM1L1, TRAM2, TRAPPC14, TRIM45, TRIM47,
TRIM54, TRIM58, TRIM6-TRIM34, TRIM62, TRNP1, TSC22D3, TSHZ1, TSLIG3A, TSPAN13, TSPAN15, TSPAN33, TSPAN4, TSPAN9, TSPO, TSPYL5, TSTD1, TTC13, TTC39A, TTLL6, TTYH2, TUBA4A, TUBB6, UAP1L1, UBALD1, UBE3C,
UGGT1, UGT8, UNC5B, UNC5C, USB1, USH1C, USP40, VAMP5, VANGL1, VASH2, VAV3, VGF, VKORC1, VMA12, VPS8, VSIR, VSX1, VWA1, VWA5B1, WARS1, WASHC3, WFDC2, WFIKKN2, WFS1, WNT11,
WNT2B, WNT7A, WNT8B, WRNIP1, WSCD1, XK, XKR7, YBX2, YIF1B, YIPF1, YKT6, ZBTB42, ZBTB47, ZCCHC24, ZDHHC14, ZFPM2, ZFYVE28, ZHX3, ZMAT4, ZNF233, ZNF311, ZNF385A, ZNF385D, ZNF395, ZNF536,
ZNF593, ZNF593OS, ZNF611, ZNF622, ZNF75D, ZNHIT1, ZYG11A

Down-regulated or lower (1162):
AARS1, ABCA4, ABCD4, ABHD17C, ABI2, ABRACL, ACACA, ACIN1, ACOD1, ACOT2, ACVR2B, ADA, ADAMTS12, ADAP1, ADAR, ADCY2, ADCY6, ADCY8, ADCYAP1, ADNP, AFMID, AGBL2, AGER, AGO2, AGO4,
AJUBA, AKAP10, AKAP12, ALDH16A1, ALG13, AMOTL2, AMPH, AMZ2, ANKFN1, ANKRD17, ANKRD52, ANP32A, ANP32B, ANXA9, AP2B1, APBB1, APIP, APOC1, AREG, ARHGAP17, ARHGAP35, ARHGEF10, ARHGEF11, ARHGEF2, ARHGEF39,
ARHGEF40, ARID1B, ARMCX1, ARMCX4, ARNT2, ASB13, ASIC4, ASNS, ASPNAT, ASTN1, ASXL1, ATCAY, ATF5, ATF7, ATIC, ATN1, ATP1A2, ATP1B1, ATP2A2, ATP6V0A2, ATP9A, ATXN2L, ATXN7L3, AUNIP, AURKA,
AURKB, AVEN, AXIN1, B3GNT8, B4GALT2, BAALC, BACC1, BACH2, BAIAP2L1, BCL11B, BCL2, BCL2L12, BCL9, BCL9L, BIRC5, BLACAT1, BLTP2, BLTP3A, BMP2, BOD1, BRD1, BRD2, BRD3, BRD9, BRPF3,
BTBD2, BTN3A3, BTRC, BUB1, BUB1B, BUD13, C11orf68, C12orf57, C1D, C1orf54, C1QTNF5, C1QTNF6, C21orf58, C22orf39, C6orf141, CA14, CACFD1, CACNB3, CACNG2, CADM4, CADPS, CAMK1D, CAMK2A, CAPN2, CARD16,
CARD8, CASP2, CBX2, CBX5, CC2D2A, CCDC102A, CCDC136, CCDC149, CCDC74A, CCDC77, CCDC80, CCHCR1, CCN2, CCNA2, CCNB1, CCNB2, CCND2, CCNF, CCNL2, CD200, CDC20, CDC23, CDC25A, CDC25C, CDC42SE1,
CDCA3, CDCA5, CDCA8, CDH2, CDK12, CDK2, CDK5R1, CDK5RAP2, CDT1, CELF4, CENPH, CENPI, CENPL, CENPV, CEP43, CERS2, CHAF1A, CHD1L, CHD3, CHD6, CHD8, CHDH, CHEK1, CHERP, CHST2,
CHTF18, CIC, CKS1B, CLASP1, CLIP1, CMTM4, CNGB1, CNKSR2, CNN3, CNOT1, CNOT3, CNOT9, CNPY3, CNRIP1, CNTN4, CNTNAP1, CNTNAP4, COIL, COL2A1, COL4A1, COL4A2, COL4A6, COL9A1, COPG2, COPRS,
COQ5, CPEB2, CPSF1, CPSF7, CPT1C, CRAMP1, CREBBP, CRHBP, CRTAC1, CSDE1, CSNK2A2, CSRNP2, CTCF, CTDSPL, CTNND2, CTPS2, CTTNBP2, CUL4A, CUL7, CUX1, CYBRD1, CYFIP1, CYP27C1, CYTH2, D2HGDH,
DAND5, DCAF15, DCAF5, DCAF8, DCLK1, DCLK2, DCP1B, DCTD, DCX, DDAH2, DDB2, DDX11, DDX17, DDX39B, DDX42, DDX5, DDX59, DDX6, DEAF1, DELE1, DENND11, DEPDC1B, DHCR7, DHDDS, DHRS11,
DHRS4, DHX35, DIPK1C, DIS3L, DLG5, DLGAP5, DLK1, DMKN, DMPK, DNAAF3, DNAJC9, DNMT1, DNPH1, DOCK1, DOCK3, DOK4, DONSON, DPF2, DPP6, DRC2, DROSHA, DSCAM, DSE, DSN1, DTD1,
DTL, DTYMK, DUSP4, DVL2, DYNC1LI1, DYNLT2B, DZIP1, E2F3, ECEL1, ECI1, ECPAS, EDNRA, EEF1A1, EEF1B2, EEF1D, EEF1G, EFNA2, EFS, EHMT1, EHMT2, EIF2AK1, EIF2AK2, EIF2D, EIF4B, EIF4ENIF1,
EIF4G2, EIF4H, EME1, EML1, EMX1, ENOSF1, ENTR1, ENTREP2, EPC1, EPHB4, ERBB2, ERG28, ERLIN1, ERMAP, ESYT1, ETF1, EVL, EWSR1, EXOSC10, EXOSC7, F2RL2, FADS2, FAM120A, FAM219B, FAM53B,
FAM53C, FANCD2, FANCG, FANCI, FASN, FAXC, FBF1, FBL, FBLN7, FBN1, FBN2, FBN3, FBXL19, FBXW4, FDFT1, FDPS, FEZF2, FGD1, FGF13, FGFBP3, FGFR1, FKBP10, FLII, FLNA, FLOT2,
FMNL3, FNBP4, FNDC4, FOXM1, FRMD4A, FST, FXYD6-FXYD2, FZD2, FZD5, GANAB, GAP43, GAPDH, GAS1, GCAT, GFER, GFOD2, GGA2, GIGYF1, GJD3, GKN1, GLI2, GLI3, GLIS3, GLT1D1, GLYCTK,
GMPS, GNAS, GNG2, GNPAT, GNPDA1, GPC6, GPM6A, GPN1, GPR161, GPR26, GPR27, GPR75-ASB3, GPX7, GPX8, GREB1L, GRIA1, GRID1, GRIK5, GRIN3A, GRK2, GTF2I, GTF2IRD2B, GTF3C6, GTPBP1, GTSE1,
GUCD1, GYG2, H2AZ1, H2BW2, H6PD, HAUS4, HAUS5, HCFC1, HDAC7, HDGF, HDGFL3, HDLBP, HGSNAT, HINT1, HJURP, HMG20A, HMGA1, HMGA2, HMGB2, HMGB3, HMGCR, HMGCS1, HMGXB4, HNRNPA1, HNRNPC,
HNRNPD, HNRNPH3, HNRNPL, HNRNPUL1, HNRNPUL2, HP1BP3, HPSE2, HSPG2, HUWE1, IDH2, IFIT1, IFITM2, IFITM3, IGDCC4, IGF2BP1, IGF2BP2, IGF2BP3, IGFBP3, IGFBP5, IKZF4, ILDR2, ILF3, IMPDH2, INAVA, INSIG1,
INTS14, IPO5, IQCB1, IQGAP3, IRS1, IRS4, ISLR2, ITGB5, ITPKB, ITSN1, JOSD1, JPH4, JPT2, KANSL1, KANSL3, KAT5, KAT7, KBTBD11, KBTBD4, KCMF1, KCTD15, KCTD2, KDM2B, KDM3B, KDM5D,
KEAP1, KHDRBS1, KHSRP, KIAA0753, KIAA1549L, KIF13A, KIF18B, KIF20A, KIF21B, KIF22, KIF23, KIF2C, KIF4A, KIFC1, KLHDC3, KLHDC8B, KLHL22, KLHL23, KLHL3, KLHL42, KMT2A, KMT2B, KMT5B, KNSTRN, KNTC1,
KPNA2, KRTAP11-1, LANCL2, LARP1, LASP1, LCTL, LDLR, LEMD1, LGALS12, LHX1, LHX9, LIM2, LIN28A, LMNB1, LMO3, LMO4, LOC112694756, LONRF2, LPCAT1, LPCAT4, LPL, LRATD2, LRFN4, LRIG1, LRIG3,
LRP2, LRRC37B, LRRC3B, LRRC4, LRRC41, LRRC75B, LSM12, LSM14B, LSM2, LTAP1, LTBP1, LZTS2, MAB21L2, MACROH2A2, MAGED2, MAGI3, MANBA, MAP2K7, MAP3K11, MAPK10, MAPRE2, MARVELD1, MAZ, MCM10, MCM3AP,
MCM5, MCM7, MDC1, MDFI, MDM2, MEAF6, MECP2, MED12, MED13L, MEMO1, METTL16, METTL8, METTL9, MEX3A, MFAP2, MGME1, MGST1, MINAR1, MINDY1, MLLT11, MMAB, MMP24, MN1, MNMIP1, MOGAT3,
MORN4, MOV10, MPDU1, MRPL49, MRPL9, MRPS27, MSH6, MSL1, MTA1, MTA2, MTHFD1L, MTHFD2, MTMR4, MTUS1, MUSK, MVB12B, MVD, MYBL2, MYD88, MYH10, MYLK, MYO19, MYT1L, MZT2A, MZT2B,
NACA, NACC1, NAP1L1, NAPRT, NBPF14, NCAPD2, NCAPD3, NCAPG2, NCAPH, NCOR1, NDC80, NEFL, NEFM, NEK8, NEMP1, NETO1, NFATC4, NFE2L1, NFKBIA, NIPSNAP1, NISCH, NKX6-2, NLGN3, NLRX1, NME4,
NOB1, NONO, NOTCH2, NOTCH3, NOVA1, NPEPPS, NPPC, NR2F1, NR2F2, NRBP1, NREP, NRP1, NRSN2, NSD1, NSD2, NSMCE4A, NSUN7, NTAQ1, NTRK2, NUP205, NUP210, NUP85, NUSAP1, ODAD2, OGT,
OIP5, OPN3, OSBPL1A, OTUB1, OTX2, OXCT1, P2RX3, P3H3, P3H4, PABPC1, PABPN1, PALLD, PANK1, PAPPA, PARP16, PARP2, PARP4, PARVA, PATL1, PATZ1, PAX2, PBX1, PBX2, PCBP2, PCDH7,
PCDHA4, PCDHB11, PCDHGC3, PCDHGC4, PCGF2, PCID2, PCYT2, PDE4B, PDE7A, PDLIM7, PEA15, PEF1, PER2, PFDN5, PFKM, PHACTR4, PHC1, PHF10, PHF2, PHF23, PHF24, PHGDH, PHLDB1, PIAS3, PIDD1,
PIF1, PIK3IP1, PIP4K2B, PIP5K1A, PITHD1, PLA2G3, PLEKHG1, PLEKHG2, PLEKHG3, PLEKHO1, PLK1, PLP1, PLPP5, PLXNB1, PM20D2, PMF1-BGLAP, PMFBP1, PMS2, POC1A, POGK, POGZ, POLA2, POLD2, POLD3, POLDIP3,
POLE, POLE2, POLGARF, POLR1A, POLR2A, POLR2D, POM121C, POU6F1, PPFIA2, PPIE, PPT1, PRC1, PRDM10, PRDM11, PRDX2, PRDX5, PRKAR1B, PRKAR2B, PRMT1, PRNP, PROCA1, PROX2, PRPF3, PRR11, PRR12,
PRR14, PRR36, PRR7, PRRC2A, PRRC2B, PSAT1, PSMD5, PSRC1, PTBP1, PTCHD1, PTGIS, PTK2, PTPRA, PTPRJ, PTTG1, PTX3, PYM1, QARS1, QRICH1, RAB11FIP3, RAB32, RAB34, RABL6, RACK1, RAD51,
RAPH1, RAX, RBBP4, RBBP7, RBFOX2, RBM15, RBM15B, RBM22, RBMX, RBMX2, RCBTB2, RCC1L, RCC2, RDM1, REC8, RET, RFC2, RFC4, RFX1, RFX5, RGL2, RHNO1, RHOA, RHOBTB1, RIMS2,
RMI2, RNASE12, RNASE3, RNF130, RNF145, RNPEP, RPL10A, RPL11, RPL12, RPL13A, RPL14, RPL15, RPL19, RPL21, RPL23, RPL26, RPL27A, RPL3, RPL30, RPL34, RPL35, RPL35A, RPL36A, RPL37, RPL37A,
RPL39, RPL4, RPL41, RPL5, RPL6, RPL7, RPL7A, RPL8, RPLP0, RPLP1, RPRD2, RPS10, RPS11, RPS12, RPS14, RPS15A, RPS17, RPS18, RPS19, RPS2, RPS20, RPS23, RPS24, RPS25, RPS27,
RPS27A, RPS29, RPS3A, RPS4X, RPS5, RPS6, RPS9, RPSA, RPSA2, RRM1, RRM2, RSL24D1, RTP5, RUSC2, RXRB, S100PBP, SALL1, SALL2, SALL3, SALL4, SAMD1, SARS2, SAT2, SBK1, SCAF4,
SCAF8, SCCPDH, SCD, SCHIP1, SCML4, SCRT2, SCUBE3, SEC22C, SEC24B, SEC31A, SELENBP1, SEMA4C, SEPHS1, SEPTIN3, SERGEF, SERPINH1, SERTAD4, SET, SETD1B, SETDB1, SF3B2, SFMBT1, SFRP2, SFT2D1, SGCD,
SH3BP2, SH3D19, SHCBP1, SHISA6, SHISAL2B, SHROOM4, SIAH1, SIAH3, SIN3A, SINHCAF, SIPA1L1, SIX3, SIX5, SKA1, SKIDA1, SLC16A14, SLC16A9, SLC20A1, SLC22A5, SLC25A15, SLC25A21, SLC25A3, SLC2A4RG, SLC35E2B, SLC37A4,
SLC39A1, SLC44A2, SLC5A7, SLC6A11, SLC6A2, SLC6A8, SLC8A3, SLC9B2, SMAD1, SMARCA4, SMARCB1, SMARCC1, SMARCC2, SMARCD1, SMC1A, SMG9, SMIM18, SMOC1, SMOX, SMU1, SNAP23, SNRPA, SNX5, SOAT2, SOBP,
SOCS6, SON, SOX12, SOX21, SP8, SPAG5, SPAG7, SPATS2L, SPIN3, SPINDOC, SPON1, SPRYD3, SQLE, SRC, SRRM1, SRSF4, ST3GAL3, ST8SIA1, STAT5B, STAU1, STIL, STK35, STK39, STMN2, STOX1,
STRN4, SUCLG2, SUMO2, SUPT3H, SV2A, SYMPK, SYNGAP1, TACC3, TADA1, TADA2A, TAF15, TAGLN, TAOK2, TARBP1, TARBP2, TBC1D9, TBC1D9B, TBKBP1, TBL1X, TCERG1, TCF7L1, TEAD2, TEDC2, TEKT2, TEN1,
TGFBI, TGFBRAP1, TGIF2, THBS3, THOC5, THRAP3, THY1, TICRR, TIMCC, TIMELESS, TIMP1, TINF2, TK1, TLE5, TLK2, TLN1, TLNRD1, TMCC1, TMCO6, TMED1, TMEM200C, TMEM231, TMEM240, TMEM254, TMEM268,
TMEM44, TMEM74, TMEM88, TMEM97, TMPO, TMTC1, TNNC1, TNPO3, TNRC18, TNRC6A, TNS3, TONSL, TOX4, TP53, TP53BP1, TPBG, TPM1, TPM2, TPM4, TPX2, TRANK1, TRAPPC11, TRERF1, TRIM22, TRIM28,
TRIM65, TRIM67, TRIM71, TRIM8, TRIP13, TRIP6, TROAP, TSC22D1, TSPYL2, TTC28, TTC9, TTI1, TTK, TTLL4, TUBA1B, TUBB, TVP23C-CDRT4, TXNDC15, TXNDC5, TYRO3, UBAP2L, UBE2C, UBE2QL1, UBE2R2, UBE2V1,
UBL4A, UBQLN2, UCK2, UFC1, UGDH, UIMC1, ULK2, UNC119B, UNC79, UNG, USP11, USP13, USP25, USP49, USP54, UTP18, VAMP3, VANGL2, VAT1L, VCAM1, VIM, VOPP1, VPS35L, VPS52, VPS72,
VSX2, VWF, WBP11, WDR5, WDR59, WDR6, WDR82, WDR90, WEE1, WNK1, WNT5B, WSB2, WTIP, XAB2, XKR5, XPC, XPO7, XRCC2, YAP1, YARS1, YBX3, YEATS2, YLPM1, YTHDF2, YWHAE,
YWHAH, ZBTB12, ZBTB35, ZC3H7B, ZCCHC18, ZCCHC3, ZCCHC8, ZFHX2, ZFP69B, ZFTA, ZFX, ZFYVE9, ZIC2, ZMYM3, ZMYND11, ZNF219, ZNF285, ZNF333, ZNF362, ZNF423, ZNF428, ZNF460, ZNF462, ZNF467, ZNF521,
ZNF532, ZNF608, ZNF618, ZNF689, ZNF710, ZNF714, ZNF738, ZNF740, ZNF76, ZNF768, ZNF827, ZYX
